Organism: Homo sapiens
Source: Enrichr library Sciplex Drug Perturbation Signatures 2025
Set type: genes differentially expressed after treatment with a drug or compound
Resource: https://jaspar.elixir.no/

Up-regulated or higher (496):
AAGAB, AARS1, ABCA12, ABHD12, ABHD2, ACAD10, ACBD5, ACTR10, ADAM15, ADAMTS19, ADCY5, ADGRG6, ADGRL1, ADIPOR1, ADISSP, AGR2, AHNAK, ANAPC1, ANK3, ANKIB1, ANKRD23, ANKS1A, ANP32A, AP3D1, AREG,
ARFGEF2, ARHGAP12, ARHGAP24, ARHGEF12, ARID2, ARID5B, ARIH1, ARL15, ARMC9, ARPC5L, ASXL2, ATG14, ATOSA, ATP6AP1, ATP6V0D1, ATP6V1E1, ATP8A2, ATP8B1, ATRNL1, AZIN1, B2M, B4GALT1, BBX, BCAS3, BCAS4,
BCL11B, BLVRB, BRWD3, BST2, BUD31, CAB39, CABIN1, CAND1, CAP1, CAPN1, CASK, CAV1, CCDC6, CDIN1, CDKAL1, CDV3, CERS4, CERS6, CGN, CHMP1A, CHST15, CLCN7, CLDN3, CLEC16A, CLIC4,
CLPTM1, CLTC, CLTCL1, CNNM4, CNOT6, COL4A5, COPE, COPS9, COX5B, COX6C, COX7A2L, CPEB2, CPEB3, CSRP1, CTSA, CTSB, CTSD, DAAM1, DARS2, DCAF4, DCPH1, DDAH1, DENND5A, DFFA, DHX40,
DIAPH1, DMD, DNAAF5, DNAAF9, DNAJC5, DNASE1, DNM3, DNMBP, DOCK6, DSCAM, DSTN, DTNBP1, DUSP5, EEF1A2, EEIG1, EGR1, EIF2AK3, EIF5, ELAPOR1, ELF3, ELOF1, ELOVL6, EMC3, EPB41L5, EPHA3,
EPHA4, ERBB4, ERGIC1, ERRFI1, ETF1, ETFA, EXOC4, FAF1, FAM117B, FBXW7, FCHSD2, FDPS, FER, FHIP1A, FHIT, FKBP4, FLNA, FOXK2, FOXN3, FOXO1, FRA10AC1, FRAS1, GAB2, GALNTL6, GART,
GCH1, GDPD1, GFRA1, GLI3, GLRA3, GNAI2, GPALPP1, GPR107, GPR137C, GPRC5A, GRAMD1A, GRB2, GREB1, GRHL2, GRN, GSN, GSPT1, H2AJ, HACL2, HELZ, HIF1A, HIVEP3, HLA-B, HLA-E, HM13,
HMCN1, HNRNPA0, HS2ST1, HSP90B1, HSPA4, IDH3G, IGFBP4, IGFBP5, IGSF1, INVS, IREB2, IRF2BPL, IRS1, ITGB1, ITM2B, ITPKC, ITPRID2, JAK1, JAK2, JAZF1, KCNK1, KCNK6, KDM5B, KIAA0232, KIAA0825,
KIF5C, KLF12, KMT2E, KPNA3, KRT18, KRT8, KSR1, KYNU, LAMP1, LCLAT1, LGALS3, LIN52, LMBR1, LMBRD1, LMNB2, LOC102724023, LOC112694756, LRCH1, LRP10, LRSAM1, LYPD6, MACC1, MACF1, MAGI3, MALRD1,
MAML3, MAP3K1, MAP3K14, MARK2, MBD5, MBOAT1, MBOAT7, MCC, MED12L, MFSD8, MICU1, MICU2, MIDEAS, MKNK2, MNAT1, MORF4L2, MPP2, MPP3, MRPS35, MSI2, MTMR4, MUSK, MYBL1, MYH14, MYH9,
MYL12A, N4BP2L2, NAALADL2, NAT8, NAV1, NBPF19, NCEH1, NCKAP1, NCOA3, NECAB1, NEDD8, NELFB, NFX1, NMD3, NPTN, NQO1, NR4A1, NR6A1, NUCB1, NUP155, NUP205, NUP43, OGT, OSBPL8, OTUD5,
OTUD7B, PACS1, PALLD, PARD6B, PAWR, PAXIP1, PCMTD2, PCSK7, PDGFB, PGAP1, PGK1, PGP, PGPEP1, PGR, PHB2, PHF21B, PIGB, PIGS, PIP5K1A, PJA2, PLCD3, PLCH1, PLD3, PLEKHA5, PML,
PPHLN1, PPIL4, PPL, PPM1D, PPM1G, PPM1K, PPP1R13L, PPP2R5C, PPP2R5E, PRKAR1A, PRSS8, PSEN1, PSME1, PSPC1, PTGES2, PXDN, QPCTL, QPRT, QRICH1, R3HDM2, RAB11FIP1, RAB20, RAB3GAP1, RABAC1, RAD23B,
RAD51B, RAD9A, RALGAPB, RANBP10, RAPGEFL1, RASAL2, RASGRP1, RASSF8, RBM47, RHOC, RHOF, RIMS2, RMND1, RMND5B, RNASEK, RNF11, RNF114, RNF181, RNF19A, RNF213, RNF24, RPL27A, RPL3, RPL37A, RPL5,
RPL8, RPLP2, RPS16, RPS17, RPS18, RPS19, RPS21, RPS27, RPS3, RPS6KB1, RTN3, SAMD12, SAP130, SARS2, SCD, SEC11A, SEMA4B, SENP5, SEPTIN6, SETBP1, SEZ6L2, SFTPA2, SFXN2, SGCG, SIPA1L1,
SIPA1L3, SKAP2, SLC19A2, SLC25A1, SLC25A13, SLC25A25, SLC25A29, SLC38A6, SLC38A9, SLC39A6, SLC4A10, SLC4A7, SLC6A14, SLC9A1, SNX3, SPAG9, SPATA2L, SPOPL, SPTSSB, SQSTM1, SRGAP1, SRPK2, SSR3, SSR4, ST3GAL1,
ST8SIA4, ST8SIA6, STC1, STC2, STK40, STX6, SUCO, SUMF1, SUSD6, SYT1, SYT10, TANK, TASP1, TBC1D12, TBC1D5, TBL1XR1, TCF3, TET2, TEX14, TFDP2, THRB, TM7SF3, TMED10, TMED8, TMEM165,
TMEM63A, TMEM64, TMOD3, TMSB10, TNFRSF10B, TNFRSF11B, TNKS2, TNRC18, TNRC6B, TP63, TPD52, TPM1, TPM4, TPR, TRAPPC9, TRIM37, TRIQK, TRNT1, TTC28, TTC39A, TUBA1A, TUBD1, TXNRD1, U2SURP, UBE2E1,
UBE2G1, UBE2R2, UBL4A, UBR1, UBR5, UGDH, UGT2B15, ULK1, URM1, USP32, USP40, USP42, VAMP8, VASP, VCL, VMP1, VPS50, WASL, WDFY1, WDR20, WDR47, WEE1, WNK1, WWC1, WWP1,
XBP1, YLPM1, YY1AP1, ZBTB20, ZBTB43, ZC3H7A, ZCCHC17, ZDHHC3, ZDHHC7, ZDHHC9, ZER1, ZFP36L1, ZFP36L2, ZFP90, ZMYM5, ZNF292, ZNF346, ZNF385B, ZNF609, ZNF839, ZNHIT1

Down-regulated or lower (500):
FGF13, TAF7, RCOR1, RPS29, SMG6, CLASP2, MAN1A2, CDK6, ANKS1B, NRBP1, TFF1, ENSA, RGS6, GPATCH2, GSE1, CAMK1D, HACD2, ARL6IP1, DENND1A, SDK1, ZSWIM6, LARP1, HNRNPA2B1, SERBP1, TRIO,
H3-3B, PRKCE, TOMM20, GLG1, DLG1, PTPRS, LDLR, STK24, SLC1A5, CELSR1, ARID1B, NR2F2, BICRAL, HELZ2, QTMAN, HECTD1, PARD3, KTN1, ASH1L, FLNB, TRPM7, ZBTB35, DHX29, DDX24, TUBB4B,
MAP4K4, RPL7L1, CPLANE1, MKI67, SLCO3A1, LPCAT1, NBEAL1, CYP20A1, ZNF652, LTBP1, TBC1D9, XIAP, ABAT, ELK4, YWHAE, ATXN2, SRRM2, PCSK6, PIP4K2A, AKAP1, ZNF718, KSR2, JMJD1C, NT5DC1, VAV3,
PDS5A, ZDHHC20, TAPBP, PARVA, KAZN, CCNI, NRCAM, NCAM2, CST3, INTS2, RPL32, EPHA6, XPO1, DCDC2, ACTG1, CFAP44, PDXK, ABR, RNF115, CKAP5, MTR, BRCA2, SAPCD2, ORAI2, TAF1,
MAN2A1, PERP, HS6ST1, KRT19, SUCLG2, SETX, ARFGEF1, PHACTR2, CAMKMT, MTHFD1L, RAB40C, HP1BP3, RAB31, RPS2, NSD1, APBB2, DIP2C, TLK1, SCAF8, KIF20B, UBE2E2, TBCD, ZMYM4, TASOR2, CENPP,
MCCC2, FBXW11, PLCB1, DPYD, CCND1, CCDC170, SET, CRTC1, EEA1, UBTF, NPLOC4, ALCAM, ZMYND8, USP37, BCL2, SPIDR, BTBD9, SPTBN1, TRIM28, NUP210, SMG1, DYNC2I2, MRPL13, SH3BP5, PLXNA4,
AVL9, RPL30, UBC, SMIM44, EVL, RABEP1, SCAMP2, SENP6, RABGAP1L, SYNE2, HDLBP, UACA, EHBP1, CHURC1, CSDE1, PAFAH1B1, ERCC6L2, NCOR1, COMMD10, PPM1E, GLCCI1, BRIP1, LARGE1, ENO1, FBXL17,
AFAP1, ZNRF1, DOCK4, AFF4, TANC2, CENPF, FMN1, PRICKLE2, ZNF83, RFWD3, RAD21, PIEZO1, EPC1, GNA14, SULF2, EIF4G1, AK1, MLEC, GNPNAT1, BMP7, GATAD2B, DDX56, TRA2A, SRGAP2, IGF1R,
SETD5, CDK13, MLLT10, ACTN1, RSL1D1, RXRA, RAB22A, PABPC1, KIF1B, POLA1, APPBP2, HDGFL3, CYRIB, AUTS2, CEP350, ADNP, NT5C2, GNA12, LIN7A, KPNB1, TTC39C, EEF2, HOOK2, ATG7, DCLK1,
VPS53, ICA1, PTPRE, SPPL2A, PCDH7, NIPBL, BAZ2B, PREX1, BPTF, UBN2, TENM3, UBE2K, FA2H, MACROD1, LCOR, GTF3C1, EIF3E, BRD4, ZNF280D, PHF14, CDC42SE2, ARSG, PTPRF, MED13, PAPSS2,
SLC25A2, NCOA1, STMN1, CSTPP1, HOMER2, THOC2, SMC4, LRRFIP1, FANCC, UTRN, HNRNPC, ACSL3, MAST4, MDGA2, NAP1L1, SQLE, DDX6, TUBB, VPS13D, TMPRSS4, THRAP3, KIF21A, HIPK2, ARSD, TMEM164,
TBL1X, HMG20B, GGA2, CLSTN2, CHLSN, GOLGB1, ROBO1, SIDT1, FAM168B, IFI6, DNM2, TCF25, SCUBE2, NF1, TP53, CDC42, FBP1, REV3L, SYCP2, GON4L, EML4, ZNF638, LRMDA, PRKAR2A, PHC3,
SLC24A3, RPL12, ATF5, MAP4K3, SLC19A1, GABPB2, LRIF1, COL18A1, MYO5C, XRCC5, ARFGEF3, GATAD2A, NCAPG2, TIAM1, HLCS, RSL24D1, ASPM, PIK3CB, DHX9, NRG3, LY6E, DYNC1H1, TRIP11, ERBIN, PKN2,
OPA3, ACBD6, SMAD3, PRPF3, FANCA, FBXW2, MYO1E, CREBBP, ENPP1, SEMA3C, TMBIM6, PLEC, ITPR2, RPLP1, STXBP5, ATP2B1, LARP1B, BCAS1, MYO1B, WSB1, FGF12, LRCH3, UNK, HELLS, GAPDH,
AKAP13, BTAF1, TET3, PTPRJ, AKAP11, SYTL2, RPL35, MLPH, ZNF106, PCLO, DDX46, PTPRA, TLN1, TPX2, NUCKS1, MAVS, DICER1, LATS1, SLC43A2, CALM2, SLC12A2, SNRNP200, CYBA, USP34, HEATR6,
KNOP1, PMEPA1, JARID2, APRT, IFNAR1, SON, PRRC2B, NCKAP5, ANP32B, HECTD4, DSPP, WWOX, HIVEP1, CACNA1D, CTNND2, NCOA6, NCOR2, CEMIP2, PSMD4, TRIM33, HID1, KPNA1, VKORC1L1, PARP6, PBX1,
IQANK1, GNAQ, DENND1B, CYB561, RANBP17, PAPOLA, ATP9A, PIK3R1, TEAD1, ATAD2, PLXDC2, OGA, CBX5, BDP1, CEP290, PBRM1, PHPT1, PRKCA, TMTC2, GTF2I, ZNF124, CCSER1, LRBA, NPAS3, PTPRG,
EXOC6, LDLRAD4, RPS4X, PUS7, DHDDS, DOP1B, STAT1, SLF2, RPL15, ATRX, ASAP1, LGALS12, TMEM150C, HS6ST3, ZFR, ESR1, ABTB2, IMMP2L, SH3BGRL, LMX1B, TOP2A, PCBD2, EHMT1, CMIP, TXN2,
ANKRD11, EPC2, MORF4L1, MACROD2, POLR1A, REST, NCOA2, ARTN, ZMYM2, NEO1, SCCPDH, STRBP, ADI1, CADM1, HNRNPUL1, CSE1L, PPDPF, PAN3, MDN1, ECE1, VCP, PRR11, RSRC1, GALNT11, ZCCHC10,
SHTN1, TIMELESS, MBNL1, KAT6B, CMTM4, CENPK, CCT3, LDLRAD3, SLTM, NOP58, CUL3, NTN1, RPRD2, TTF2, SHANK2, ENOSF1, TUBA1B, MAP2K4, MARCHF6, ELP2, ATXN7L1, PITPNC1, RALGAPA1, POTEF, ITSN2

Gene set: MCF7 BELINOSTAT 10NM 24H
